Organism: Homo sapiens
Source: Enrichr library LINCS L1000 Chem Pert
Set type: genes differentially expressed after treatment with a drug or compound
Resource: https://clue.io/

Up-regulated or higher (7):
- AKT3 (AKT serine/threonine kinase 3)
- BATF (basic leucine zipper ATF-like transcription factor)
- CPNE6 (copine 6)
- DRD1 (dopamine receptor D1)
- DSG2 (desmoglein 2)
- GPATCH8 (G-patch domain containing 8)
- SLC25A46 (solute carrier family 25 member 46)

Down-regulated or lower (29):
CTSL, DCAF11, DDX31, DTX2, DYNC1LI2, DYRK2, HNRNPR, IL22RA1, KAT8, KCNJ16, KERA, KIR3DL1, KLHL20, LIN7A, NCAPD2, NR4A2, OR10J1, PLXNB2, PPFIBP2, PPIA, PRDM16, PRDM4, PTMA, RARB, SMC3,
TCF12, ZNF148, ZNF821, ZNF83

Gene set: CPC017 HT29 6H-dexamethasone-10.0
